# CPC004 MCF7 6H-ly-83583-10.0

Organism: Homo sapiens
Source: Enrichr library LINCS L1000 Chem Pert
Set type: genes differentially expressed after treatment with a drug or compound
Resource: https://clue.io/

Up-regulated or higher (29):
ANKRD12, ATP6V0C, CLN3, EP300, ESR1, ETF1, FERMT2, GATA2, HTR3A, IGHA1, IL1R2, INTS9, IREB2, ISYNA1, KAT8, KRT31, KRT4, MAP2K2, MEIS3P1, MTMR7, NBR1, NCR3, PDS5A, PPIB, PRC1,
PTPRO, RECK, STK38, XK

Down-regulated or lower (6):
UBE3C, NCK2, SLC25A14, CETN3, GUCY1B1, FBXO38
